Gene list: CRCGN010_HEPG2_24H:J18
Species: Homo sapiens
Database: Harmonizome dataset Carcinogenome Chemical Perturbation Carcinogenicity Signatures
Description: DMSO perturbation at 24 h in HEPG2 (Carcinogenome)
Set type: small molecule perturbation
Association: gene-small molecule perturbation associations by differential expression of gene following small molecule perturbation
Measurement: gene expression by L1000 assay

Increased expression (23):
LCN2, E2F2, MAP7, ABCC5, UBQLN2, PPARG, GSTZ1, NOSIP, STIMATE, ATP11B, CYCS, CEP57, MYLK, CIAO3, GPATCH8, IKZF1, KLHL9, NUDT9, SSBP2, GPR88, ZNF423, SF3A2, ANO1

Decreased expression (43):
NUP85, CCDC86, HSD17B11, TRIB3, ZNF586, TARBP1, DNAJA3, CHMP4B, KCTD2, MRPS7, NGRN, TM9SF3, MRPL58, PCNA, LLGL2, FGFR4, CCNB2, NAT9, PDHX, TMEM94, JPT1, LOC124907782, GRB2, PPOX, GNAS,
MAPK13, CDC25B, SLC38A12, PPP2R5E, FDXR, ATP5PD, GGA3, SAP30BP, SLC7A5, STX4, CASKIN2, NHERF1, EVPL, ADI1, LGALS3BP, TLCD3A, ACOX1, NAT10
